Organism: Mus musculus
Source: Enrichr library RummaGEO DrugPerturbations 2025
Set type: genes differentially expressed after treatment with a drug or compound
Resource: https://rummageo.com/

Up-regulated or higher (305):
Pcid2, Syt12, Cope, Tlr1, Cdkn1a, Il1b, Prom2, Gnat1, Cd55, Slc39a14, Mms19, Nmral1, Nos1ap, Grn, Adpgk, Ric8a, Myo15b, Muc13, Ptpn2, Zfp513, Apoc2, Tmem38b, Ube2v2, Clk2, Radx,
Ocstamp, Eppk1, Gpr75, Hmox1, Snx6, Gca, Hnrnpdl, Calu, Rbak, Zdhhc13, Zcchc7, Klf17, Dpp9, Clec4e, Tnfaip3, Kif24, Orm1, Grm6, Marveld3, Ang, Ltb4r1, Jrk, Tmem258, Sla, Pigo,
Pan2, Itih3, Actg1, Sdsl, Exd1, Sstr3, Arl1, Ikbke, Zfp182, Il1r1, Tubd1, F11r, Atg16l2, Fga, Tmed9, Bloc1s6, Slc3a1, Phf21b, Trh, Lrrc59, Btg3, Fam76a, Scaf1, Tiparp, Itih4,
Morf4l2, Sema6b, Csf1, Steap4, Cfh, Litaf, Snx10, Donson, Pdia5, Dnhd1, Farsa, Ifnk, Fam187b, Alg8, Cdk7, Fgb, Ccnl1, Mfsd2a, Ppl, Ddx39b, Trpc4, Chd9, Cxcl13, Or10j5, Ptges2,
Brd8, Tmem268, Hpx, Usp35, Grm2, Gipr, Csf3, Idua, Cldn14, Vxn, Slc41a2, Agap1, Efcab7, Celf5, Ssr3, Tmem176a, Slc37a1, Qsox1, Fndc3b, Map3k6, Sec13, Adrb2, Cebpd, Mmp7, B4galt1,
Ctbs, Sec61a1, Sik1, Tifa, Fgr, Ms4a4a, Fgl1, Ovca2, Atf6b, Cntrob, Osgin2, Osmr, Celsr1, Rpap3, Trim3, Rbm6, Gnl2, Fmo4, Mbd6, Ano2, Selenos, Pik3r5, Itga7, Thpo, Heatr1,
Nrg4, Dennd10, Slc2a6, Ambp, Sec61g, Serpine1, Ginm1, Mphosph6, Mrtfa, Ccp110, Zc3h12a, Mtrr, Serinc3, Slc11a2, Swsap1, Srprb, Sox9, Csgalnact2, Stx18, Slc5a9, Nfkbiz, Tmed7, Acod1, S1pr5, Nefm,
Ap1s3, Slc35b1, Syt11, Bmper, Ddx39a, Acp3, Efhd2, Srms, Uvssa, Per2, Isyna1, Marco, Cd302, As3mt, Psd, Mettl1, Ung, Spon1, Pfkl, Sarm1, Saa4, Slc17a7, Tm4sf4, Map3k1, Ankrd16,
Cngb3, Mroh9, Slc13a5, Tmem212, Mmp14, Igsf6, Dad1, Tchh, Gpr85, Tardbp, Tmc5, Colgalt1, Lcn2, Socs3, Rab4a, Dnmt3b, Tada2a, Fyb2, Runx1, Sbno2, Tmem71, Gripap1, Ppp3cc, Sod2, Mefv,
Vamp2, Cerkl, Trim11, Lrrc75a, Polr3d, Plpp5, Elf3, Trim39, Cp, Lbp, Tmem176b, Arfgap1, Scn5a, Adm, ZNF446, Rapgef2, Stat3, Tmprss15, Chsy3, Jph3, Vsig10l, Irak3, Fas, Gjc3, Apcs,
Tmem41a, Lacc1, Ier5, Ppp4r4, Chrdl2, Serpina10, Ccdc120, Gpr84, Ddx4, Syne4, Itgam, Pick1, Fgg, Fcamr, Cfb, Hp, Mcfd2, Srrm4, Il6, Sema4c, Ptpn1, Tacc2, Gadd45g, Sfi1, Btg2,
Spcs2, Itga5, Ezr, Mep1a, Alpk1, Tmem87b, Slc17a9, Lrg1, Tmem62, Mb21d2, Tlr2, Slc12a4, Vmp1, Smpd1, Wnt5b, Ibtk, Pigs, Arfip2, Nup42, Sec61b, Mtnr1b, Lcat, Tspan4, Spic, Gan,
Crip2, Sebox, Ier3, Gpr31, Copg1

Down-regulated or lower (551):
Aard, Aasdhppt, Abcb11, Abcb6, Abcc6, Abhd14b, Abhd3, Acaa1a, Acacb, Acad8, Acad9, Acadl, Acads, Acat1, Acox1, Acsf2, Acsl1, Acsl5, Acsm5, Acss3, Acta1, Actn2, Actn3, Acvr1c, Acy3,
Adamts13, Adck5, Adcy4, Adi1, Adipor2, Adprhl1, Adra2c, Afm, Aicda, Ak1, Ak8, Aknad1, Akr7a5, Aldh4a1, Aldh9a1, Alpk2, Alpk3, Amacr, Ampd1, Ank1, Ankrd23, Ano5, Apol6, Arhgap20, Arhgap24,
Arhgef9, Arsb, Art1, Art3, Art5, Artn, Asb10, Asb11, Asb15, Asb16, Astn1, Atf5, Atp1b4, Atp2a1, Atp2a3, Atp2b3, B3gnt5, Bcar1, Bdh1, Bend4, Bfsp2, Blvrb, Brap, Bri3bp, Btla,
Ca1, Ca8, Cacna1s, Cacng6, Calr3, Camk1d, Camk2a, Cap2, Capn3, Card11, Ca3, Casq1, Casq2, Cav3, Cavin4, Cbln3, Ccdc3, Ccdc34, Ccl22, Ccn1, Ccnd2, Ccr2, Cd276, Cd7, Cd74,
Cdh18, Cela1, CES3, Cfap20dc, Chadl, Chp1, Chrne, Chst7, Cib2, Cib3, Ciita, Ckm, Ckmt2, Clec2l, Clic5, Clip4, Clpb, Cmya5, Cnmd, Cops7b, Coq10a, Coq8a, Coro6, Cox6a2, Cox6b2,
Cox7a1, Cpa3, Cpe, Creg1, Crot, Cryab, Crygs, Cryl1, Cs, Cyb5r3, CYP2F1, Cyp8b1, Cys1, Ddah1, Ddc, Decr2, Depdc1a, Des, Dhrs3, Dhrs7c, Dlat, Dlec1, Dnah11, Dnah8, Dock8,
Dok7, Dpp4, Dscaml1, Dusp13a, Dynll2, Dynlt3, Eci1, Ecm2, Eef1a2, Efcc1, Ehhadh, Eif3j1, Eif4b, Elapor2, Elovl2, Elovl5, Elovl6, Eno3, Enpep, Entrep1, Entrep2, Ephx1, Ephx2, Erbb4, Ethe1,
Fabp1, Fabp2, Fabp3, Fam171a1, Fam174b, Fam234a, Fam89a, Fbxo21, Fcgrt, Fev, Fgf13, Fhod3, Filip1, Fitm1, Flnc, Fndc5, Fsd2, FTL, Fxn, Fxyd6, Gaa, Gabarapl1, Gamt, Gas1, Gas2,
Gask1a, Gatb, Gclc, Gfm1, Ghrl, Gjb5, Gm2a, Gmpr, Gpat2, Gpc1, Grin2c, Grm1, Gsto1, Gstt1, Habp4, Hacd4, Hadh, Hcn4, Heca, Hexa, Heyl, Hhatl, Hibadh, HLA-DMA, HLA-DOA,
HLA-DQA1, Hoxc5, Hrc, Hsbp1l1, Hsd17b2, Hsd17b8, Hsd3b7, Hspa12a, Hspb6, Hspb7, Htr7, Htra1, Idh3b, Igfbp5, Igfbp6, Igsf11, Impa2, Inmt, Ip6k3, Isoc1, Itga8, Itgb1bp2, Itgb6, Itm2b, Bri3,
Jph2, Jsrp1, Kcnc1, Kcng4, Elk3, Kcnj11, Kcnj15, Kctd2, Khdrbs3, Klhdc3, Klhl23, Klhl33, Klhl34, Klhl38, Klhl40, Klhl41, Klrk1, Ky, Lactb2, Lama4, Lbx1, Ldb2, Ldb3, Ldhb, Ldlrad4,
Lep, Lifr, Lingo3, Lipa, Tbx1, Lmnb1, Lmod2, Lonp2, Lpl, Lrrc2, Lrrc30, Lrrk2, Lrrn1, Lsp1, Ltbp3, Lzts2, Man2b1, Maob, Map2, Mapk15, Mb, Mcm10, Mdfic2, Mef2c, Mgat4b,
Mgme1, Mip, Mlf1, Mlip, Mlxipl, Mmd, Mme, Mmp2, Mob3b, Mras, Mreg, Mrnip, Mrps35, Psap, Myadml2, Mybpc1, Mybpc2, Mybph, Myf6, Myh1, Myh2, Myh4, Myh7, Myl1, Myl2,
Myl3, Mylk2, Mylk3, Mylk4, Mylpf, Myo18b, Myoc, Myod1, Myog, Myom1, Myom2, Myot, Myoz1, Myoz2, Myoz3, Mypn, Nadk2, Nckap1, Nckap5, Nectin3, Nexn, Ngfr, Nid2, Nipsnap1, Nit2,
Nkd1, Nkg7, Nkx2-3, Nnt, Nog, Nol6, Notum, Npr1, Npr2, Nqo2, Nrep, Nsmf, Ntn3, Nudt7, Nup133, Obscn, Olfml2a, Ormdl1, Oxct1, Papss2, Pax5, Pcca, Pcsk6, Pctp, Pdgfrl,
Pdhb, Pdilt, Pdlim3, Pebp1, Penk, Pfkm, Pgam2, Pgrmc1, Phospho1, Pigr, Pir, Pkhd1l1, Pkia, Pla2r1, Plb1, Plekhb1, Pltp, Plxdc1, Plxnd1, Pmpcb, Pnkd, Podxl2, Rbp7, Popdc1, Popdc3,
Ppfia2, Ppp1r14c, Ppp1r16b, Ppp1r1a, Ppp1r27, Ppp1r3a, Prkd3, Proca1, Prr33, Prss23, Prxl2a, Ptgfr, Ptgr3, Ptpn7, Ptprs, Pvalb, Pygl, Pygm, Rab43, Rapsn, Rasgrp3, Rbfox1, Rbm24, Rbm38, Rdh16,
Rgma, Rgs7bp, Rida, Rp1, Rpl3l, Rps13, Rps6ka2, Rtn2, Ryr1, Satb1, Sbk2, Sc5d, Scap, Scn4a, Scn4b, Sdr42e2, Sec14l2, Septin4, Serpina6, Serpinb10, Serpinf1, Sp5, Sgca, Sgcg, Sh3bgr,
Sigmar1, Six1, Slc22a7, Slc25a10, Slc25a22, Slc25a4, Slc26a4, Slc27a6, Slc2a4, Slc39a5, Slc39a8, Slc4a1, Slc5a11, Slc66a2, Slc6a5, Slc6a7, Slc8a2, Slc9a2, Sln, Smagp, Smpdl3a, Smpx, Smtnl1, Snca, Sord,
Sox8, Sptb, Srl, St6galnac3, St8sia2, St8sia4, St8sia5, Styxl2, Sucnr1, Sugct, Sun3, Synm, Synpo2, Sypl2, Syt1, Syt9, Szrd1, Tbc1d31, Tbc1d9b, Tbx15, Tcap, Me1, Tecrl, Tgfbrap1, Thbs4,
Thoc5, Thra, Thy1, Tln2, Tmcc2, Tmem106c, Tmem182, Tmem233, Tmem252, Tmem52, Tmem63b, Tmie, Tmod4, Tnfrsf19, Tnnc2, Tnni1, Tnni2, Tnnt3, Tob1, Togaram2, Tpm2, Trdn, Trim54, Trim55, Trim63,
Trim72, Trmt9b, Tspan18, Tspan2, Ttn, Ttr, Txlnb, Ube2h, Ugp2, Ugt3a1, Upk3b, Usf2, Usp13, Vdac1, Vegfb, Vgll2, Vwa8, Wdfy4, Wdr91, Wdtc1, Wnk2, Wrnip1, Xirp2, Yaf2, Yipf7,
Zbtb47

Set: GSE92364 0 V 3 ASPARAGINASE MOUSE
Study: GSE92364
